Organism: Mus musculus
Source: KnockTF
Method: differential expression after knockdown or knockout of a transcription factor or cofactor; direction is not given

Most changed genes, in the source's order (200):
Sult1d1, Pla2g7, Foxa2, Cacna1b, Or9a7, Msx1, Il27, Tbx18, Or11h7, Abcc12, Or1n2, Ltb4r2, Adarb1, Or8u9, Lrrc10, Slc27a5, Asgr1, Icam1, Tshb, Slfn8, Zfp365, Ly6f, Gzmk, Tyro3, Pkd2,
Slfn2, Or5p53, Clec4d, Acoxl, Tubgcp5, Grin2a, Pon2, Cpne6, Atp1b2, Gphb5, Or6b2, Or1f12, Fgf14, Tpsg1, Dusp3, Npr1, Or4a74, Sdc1, Procr, Gja4, Ms4a7, Tfpi2, Tmprss7, Cav2, Myo3a,
Insm2, Or12k7, Ptf1a, Cd37, Aqp11, Smpx, Nr6a1, Pou6f1, Lhcgr, Ptger3, D930048N14Rik, Adam18, Or1j1, Ryr1, Apobec2, Ctsr, Epn3, Slc15a3, Mesp2, Sprr2f, Epha5, Chd4, Tiam2, Alox12e, Thumpd1,
Snca, Plcg1, Keg1, Zhx2, Ust, Mrap, Mapre2, Tssk1, Itgbl1, Adarb2, Aldh1l2, Rtl1, Krtap13, Kif21b, Olfr426, Emp2, Or52p1, Pcdha4, Rpgrip1, Ctsh, Prkce, Cd200r3, Zfp93, Rasgrp1, Pcbd1,
Spred2, Clic6, Cnksr2, 4930522H14Rik, Cd83, Creb3l2, Col2a1, Bhmt2, Ehd4, Slc13a2, Atf2, Ccl1, Prkaa2, Zp1, Nrxn1, Gabrb2, 1700010I14Rik, Or4g17, Gdpd1, Atad2, Or7a37, Aqp9, Or52h9, Col25a1, Paip1,
Gtf2a1, Hsd3b6, Idh3a, Pde6a, Crb1, Mmp15, Or10d1, Myo15a, AI593442, Traf5, Hmox1, Sox3, Pik3r2, Sh3gl2, Rbbp6, Zfp467, Parp9, Ptgfrn, Sult5a1, Twsg1, Or52b2, Smarce1, Setbp1, Galnt3, Cyp7a1,
Prss22, Hoxa2, Serpinb6b, Cdc23, Phf2, Or5w14, Usp10, Fras1, C6, Tsnaxip1, Hdac8, Vps33a, Nrarp, Foxp3, Fpr-rs3, H2-M2, Alyreffm1, Ccl21a, Nav1, Sema4f, Snrpa, Med18, Mgst1, Capg, Mfsd1,
Nfkb2, Shd, Slc36a1, Ceacam1, Stard4, Agpat1, Ramp3, Or7e169, Tpd52, Edem1, AI987944, Mt3, Nedd4, Zfp7, Fbln1, Pax6, Or6b3, Gpr75, Or10am5, Nup50, Pou3f2, Adcyap1, Frat1, Nol3, Itgal

Perturbed factor: Id2 (DataSet_11_059)
